Set: Paternal Low-Protein Change Offspring GSE121774 1
Species: Mus musculus
Database: Enrichr library RNAseq Automatic GEO Signatures Mouse
Study: GSE121774
Set type: genes differentially expressed between conditions of a GEO RNA-seq study

Up-regulated or higher (248):
Pepd, Adamtsl4, Cdk2ap1, Gm9913, Dnm1, Itga11, Git1, Ifitm3, Flt4, Ly6e, Bcam, Clec3b, C1qc, 2900026A02Rik, Cbr2, Cyp2e1, Tmeff2, Vwf, Efhd1, Tgfbr2, Msrb1, Mapk4, Homer3, Bmyc, Folr2,
Gpm6b, Atp6v1g1, Tubb4a, Slc29a1, Slc38a4, Babam1, C1rl, Clmp, Mmp14, Ogn, Tbc1d31, Mup3, Gvin-ps2, F13a1, Dapk1, Cxcl12, Ston2, Cbfa2t3, Tmem100, Tmem184b, Fgf7, Zfp462, Prokr1, Hephl1, Sox10,
Bmp1, Stard8, Ltbp4, Snhg11, Ifi211, Mcc, Gas6, Mal, Plvap, Lrp4, Ston1, Ttc39c, Tmem254, Creg2, Axl, Camkk2, Lpar1, A530016L24Rik, Ptafr, Adi1, Csf1r, Hexa, Mpst, Ntsr2, Ccdc106,
Tbx15, Ccdc57, Tppp3, Cd248, Ntn1, Dact1, Srpx, Mmp2, Nr2f1, Chp2, P2ry12, Grn, Kcng4, Kcnd1, Enpep, Fcrl2, Ggt5, Timd4, Smim1, Flnb, Gm15515, Synm, Ckb, Phlda1, Pgm5,
Aldoa, Pcbp4, Galnt16, Slc25a1, Aldh7a1, Creb5, Prkg2, Dpysl2, C1qa, Vcf1, Anxa3, Apbb2, Bmp7, Kcna6, Ace, Olfml2b, Pkdcc, Gpc6, Nlgn2, Lrtm1, Slc2a12, Igfals, Ppp2r2b, Ftl1, Kank2,
Shroom1, Gata6, Pdgfra, Unc45b, Plat, Gm43802, Penk, Thbs3, Mogat2, Npr1, Setd7, Lama3, Zfp1003, Sdc1, Frmd6, Ctnna1, Gabra3, Plac9, Srgap3, Alkal2, Armh4, Ltbp1, Stx2, Prx, Clec10a,
Dbn1, Efs, Gtf2f1, Il13ra1, Iigp1c, Alcam, Mrc1, Rex1bd, Camk2n1, Opcml, Prox1, Zfp521, Slc46a1, Slc2a5, Gm5970, Nbl1, Mylk, Gata2, Pth1r, Ppp1r9b, Prelid3a, Gpr153, C1qb, Clec9a, Sema3d,
Loxl1, Fgl2, Hspb8, Itgb4, Gsta3, Cnn1, Aldh1a1, Ifi204, Atp1a3, Abhd5, Twist1, Adamtsl1, Alox5, Tek, Olfml3, Mtcl1, Aldh1a3, Pamr1, Gm45234, Smpd3, Scara5, Gxylt2, Islr, Mbp, Antxr1,
Mpz, Mapk8ip1, Gas7, Tox2, Islr2, Serpina3k, Selenom, Serpina3f, Tnfaip6, Cd209f, Selenop, Grb10, Cpe, Prune2, Fn1, Tmem179, Maf, Pf4, Ptgfrn, Agfg2, Reck, Gm20878, Irx2, Dennd2b, Chn1,
Cd34, Slc38a10, Emcn, Comt, Cfh, Epha3, Cd209b, Me1, Sema3c, Wipf3, Cd163, Frmd5, Mims2, Ror2, Wbp1, Serpina3m, Igfbp6, Omd, Cabp1, Orm2, B330016D10Rik, Parm1, Necab3

Down-regulated or lower (250):
AB124611, Acad11, Acer2, Acot9, Acvr1c, Adamts6, Adhfe1, Adora1, Ankrd28, Ankrd44, Aqp1, Arhgap25, Arhgef37, Arhgef40, Arl4a, Atm, AW146154, B3gnt5, Brox, Btg1, Btg2, Btla, Bub1, Bzw1, C920009B18Rik,
C9orf72, Ccdc148, Ccl21f, Cd5l, Cd79b, Cd84, Cdt1, Cep192, Cfap43, Chst11, Cklf, Clec2i, Cmah, Cnr2, Cse1l, Ctla2a, Cyb5d1, Cytip, Dnhd1, Dock8, Dtx1, Dusp10, E2f8, Ehd3, Endou,
Ercc6l, Esf1, Esrrg, Etfrf1, Etv3, Fam107b, Fam53b, Fam76b, Fbxl3, Fbxw10, Fitm2, Gm12734, Gm12879, Gm13002, Gm15807, Gm17828, Gm20696, GM21967, Gm29036, Gm7285, Gphr, Gpr171, Gpr174, Gpr18, Gpr183,
Gprin3, Gramd1b, Gtf2h2, Gtf3c3, Gtpbp10, Gvin-ps6, H3c10, H4c1, Hltf, Hmgb1-ps5, Hmgb3, Hook1, Hpcal4, Hyls1, Idh2, Ighg2b, Iglc2, Iglv1, Il1rn, Il2rg, Rif1, Ints14, Kbtbd13, Kctd14, Kctd7,
Kdm5a, Kmt5b, Krt79, Lair1, Ly9, Malt1, Map1lc3a, Marveld2, Mefv, Mest, Mier1, Atr, Mns1, Mphosph9, Msh3, Msh6, Mtrnr2l7, Ndc80, Nek2, Nemp2, Nfx1, Nmd3, Nol10, Nrbf2, Nsd2,
Nup155, Nup205, Orc5, Ostm1, P2ry10, Pag1, Pard6a, Parp2, Pask, Pck1, Pde4b, Pde4d, Pde6g, Pdk4, Peg3, Peli1, Pfkfb3, Pgap1, Pira2, Plcl2, Pmepa1, Ppara, Ppp3cb, Ppp3cc, Prex2,
Prkar2b, Prkcb, Prkdc, Pspc1, Ptp4a1, Ptprc, Ptpru, Pxdn, Rad51ap1, Ramac, Rapgef6, Rasa2, Rasgrp1, Rassf5, Rel, Rfc5, Rgs7, Rnf138, Rph3a, Rpl15-ps2, Rps25-ps1, Rspry1, Rxrg, Sack1d, Satb1,
Scfd1, Sdc4, Sec22a, Sell, Sesn2, Aig1, Sh3kbp1, Shprh, Sinhcaf, Skil, Slamf6, Slc10a3, Slc22a5, Slc30a9, Slc35a3, Slc35c1, Slc35e2, Slc60a1, Lat2, Smad5, Smad6, Smc5, Smg1, Snf8, Socs4,
Sp6, Spry4, Spty2d1, St8sia6, Stag2, Stk17b, Stx8, Sycp2, Tapt1, Tatdn2, Tbc1d20, Tbcd, Tbl1xr1, Thoc2, Tiparp, Tlr1, Tmc5, Tmem138, Tmem71, Tob2, Topbp1, Tpp2, Traip, Trim16, Trim33,
Trmt13, Trp53, Tspan12, Ttc39b, Tvp23a, Ube2w, Usp3, Uty, Vldlr, Xrcc4, Yeats4, Zbtb11, Zbtb25, Zbtb35, Zfp280c, Zfp317, Zfp397, Zfp518a, Zfp597, Zfp626, Zfp654, Zfp7, Zfp773, Zfp84, Zfp85
